AD-88-WG84_1uM
Homo sapiens, Harmonizome dataset NIBR DRUG-seq U2OS MoA Box Gene Expression Profiles

Dose=1uM, 2-Bromo-N-(3-butyramidophenyl)benzamide, PAR-1 antagonist targeting F2R (Novartis, 1048267)

Link: https://pubchem.ncbi.nlm.nih.gov/compound/1048267
Set type: drug perturbation
Association: gene-drug perturbation associations by differential expression of gene following drug perturbation
Measurement: gene expression by RNA-seq

Increased expression (1):
PPDPF

Decreased expression (1):
- C1QTNF12 (C1q and TNF related 12)
